# MGS1176 Murine heart v skel muscle GSE31561

Organism: Mus musculus
Source: Enrichr library SysMyo Muscle Gene Sets
Set type: genes differentially expressed in disease samples or models against controls
Resource: http://sys-myo.rhcloud.com/

Down-regulated or lower (163):
Tnni2 Tspan8 Tfeb Vgll2 Prkag3 4833418N02Rik Plpp7 Myh2 Amotl1 2310065F04Rik Exd2 Casq1 Tbx15 Sms Stat5b Mybpc2 Mrln Camk2b Slc16a3 Neb H3c15 Kcnc1 Fzd9 Plekhb1 Hoxd9
Capn3 Myoz1 Lrrc20 Sav1 Atp2a1 Mybph Nr4a1 Bin1 Naa50 Slc7a8 Metap2 Smtnl1 Asb5 Ankrd2 Rabgef1 Serinc2 Stim1 Ppp3ca Ppp1r27 Stab2 Ube2d1 Ociad2 Stac3 Ppp1r1a Mllt3
H4c9 Emid1 Pfkfb3 Rtn4 Hr Ar Tmem38a Acta1 St3gal6 Pvalb 0610009L18Rik Dmrt2 Phkb Synm Ccdc43 Chrna1 2310047D07Rik Ampd1 Smarcd3 Tnnt3 Pias2 Ube3b Foxo4 9830004L10Rik Hoxc4
Akt1s1 Serpine2 Dennd4b Phka1 Gpt2 Clcn1 Hdgf Actn3 Tenm3 Slc7a2 Wwp1 Kctd15 Rasd2 Plcl2 Hoxd8 Abcb4 Serpinb6a Abcd2 Atl2 Sypl2 Ppm1l Fgfbp1 Adss1 Wdr70 Pdlim3
Phlda3 DUSP13 Aimp2 Myh4 Myh1 Anapc5 Pgm2l1 Tnnc2 Jsrp1 Pygm Kcnf1 AI464131 Mtln Atp1b2 Zfp423 Tpbgl Stxbp4 Park7 Slc8a3 Mylk2 Tlcd4 Myhas Prdm4 Myot Cacnb1
Mybpc1 Camk2a Dnajb5 Pgm2 Rtn2 Ryr1 Pnpla7 Amhr2 Srpra Cacna1s Dnase1l1 Shisa4 Sox6 Musk Smtnl2 Gdap1 Slc30a4 Cacng1 Mypn Egln2 Lbx1 Ddit4l Tmod4 Ppp3cb Ccdc73
Lrrc38 Slc37a4 Pdzrn3 Mpz Mylpf Klhl40 2310015D24Rik Rora Mpp3 Scn1b Mllt11 Padi2 Cmya5

Study: GSE31561
